# SMARCA2

Organism: Homo sapiens
Source: Enrichr library LINCS L1000 CRISPR KO Consensus Sigs
Set type: genes differentially expressed after knockdown, knockout, mutation or overexpression of the named gene
Resource: https://maayanlab.cloud/sigcom-lincs/#/Download

Up-regulated or higher (241):
RNF144A, GIMAP5, CNIH1, PRKCQ, VWA5A, GLO1, PKIG, TRMT2B, RPL36, TIMM8B, ANG, LAGE3, TM6SF1, ALG8, ESD, CD300A, NUCKS1, POLE2, NPTX2, WT1, THYN1, SNCA, GATA6, GALNT6, ASH2L,
NDP, IER2, NDUFB8, TCEAL1, SLC25A11, EIF3K, ACOX2, RBP1, TNFSF10, IKBKE, RETREG3, SFXN3, SELL, NREP, ST6GALNAC5, MRPS16, NMU, HAL, GAPDH, RPS17, DNTT, SPAG16, TRIM14, ATP10B, PPBP,
BPHL, ESR1, UQCR11, LYRM4, LCP1, AURKB, ERGIC3, SNX11, NDFIP1, RNASE2, SIVA1, HPSE, IFITM2, DPYD, LPAR6, BEX3, NSL1, BLVRB, PECR, RFC2, OAS2, GYPC, COG2, PAK1, EIF2D,
GSTA4, EIF1AY, TNFSF4, ATP5PD, CCR5, CD48, PDLIM3, RPS5, TMEM14B, DMAC2L, LY96, ALOX15B, DNAJA3, UQCR10, ATP5MC2, EIF4EBP1, CCR2, LCP2, RGS10, UBB, PRKCA, LSM2, ELP5, HPF1, CD52,
KDM5D, GIMAP6, CFI, GANAB, CD1D, AKR7A2, ARHGAP15, TM9SF3, RCBTB2, ENC1, SELENOW, FAR2, ZDHHC6, USP18, NME4, NSG1, BTN3A1, IFITM3, EPHB2, NID1, MRPL57, GPR65, GSTO1, GSTT1, HS3ST3A1,
LRRC17, ALDH1A2, SALL2, TGFBI, FEZ1, ACP6, AIF1, LY86, AP1S2, HLA-DQA1, ADSL, MPHOSPH8, AKR7A3, RTP4, RNASE6, HNMT, CDCA4, PXMP4, MSLN, GIMAP4, SFTPA2, MRPL17, ITGA4, KLRB1, HAX1,
MT1E, AGA, ASF1B, TSPAN31, DPYSL3, LGALS3BP, NES, TARP, HOPX, CD2, IL13RA2, HBD, COQ2, PLAC8, HACD1, DDOST, C7, RPRD1A, PDGFC, ECI2, SIRT5, IGFBP2, CEMIP, DET1, ADORA2B,
IFI44L, ZNF32, PPP3CB, TMEM158, LGALS1, FMO4, CARHSP1, CASP8, JAM3, NDUFB1, CDC20, RPS4Y1, BIRC5, HAUS4, KCNMB1, CASP10, CD36, MTMR11, UCHL1, LAPTM4B, TRIM21, PINLYP, CASP1, RNASE1, OXTR,
UQCRC2, MAGT1, IFI44, NDUFA3, SPON1, IL10RB, TMSB15A, ERAP2, ERLIN2, IFT46, AMPH, PSMB8, ILK, MOXD1, POLR2I, PRUNE2, IFIT5, USP7, HMBS, COX6B1, VKORC1, BST2, SSBP2, OAS1, TUBA1A,
ZBED8, CCL20, IFITM1, DLK1, RNASEH2A, ADGRE1, IMPDH2, CEACAM5, LST1, APOC1, CD8A, STK38L, COX15, BCHE, GLIPR1, RPL29

Down-regulated or lower (244):
CST6, ZNF423, GLOD4, HMOX1, FABP4, SLCO4A1, DDX21, IL6, GRK2, KRT7, NXN, BRD4, FNDC3B, KLHL24, BAMBI, CYP26B1, SCGB1D2, RCAN1, SPTAN1, LAMA5, MAFB, TFRC, ARHGEF4, ADIRF, EIF3A,
EPS8L2, MET, SPAG9, COL9A3, CASP2, S100P, LGR4, SLC3A1, SPINT2, HSPA9, STK39, LAMB3, TRIM29, TMEM243, COXFA4L2, COBL, DNAJC2, PPL, KRT8, KRT6B, TRPM4, APOD, ACKR3, FBLN2, PMP22,
RBP4, POU2AF1, PNISR, TPD52L1, SCPEP1, GOLIM4, TBC1D9, IRS1, CTSZ, RBM34, AKR1C2, LAMB1, CCDC88A, TMT1A, MGLL, HSPB8, CST1, FXR1, GNG11, PROM1, RTN4, ATP2A3, CCN3, OSBPL10, CTSV,
CCNL1, EZR, TIMP3, KRT13, RND3, G0S2, NDRG1, TACC2, AGAP1, SLC31A2, AKAP9, HOXC6, EPCAM, SGCE, STX3, RBM25, KRT5, CA12, CHD4, HK2, TCN1, HSP90AA1, PILRB, ABHD3, MAP7,
ASAP2, SLC1A1, GOLGB1, KRT6A, CCL19, SPRR1B, MAN1A1, HSPH1, TGFA, KRT15, UPF2, TPBG, ZNF395, CA2, CSRP2, PDZK1, FARP1, UBR5, ANPEP, PNN, TIMM17B, SWAP70, SIK1, MTCL1, MFAP5,
HNRNPL, UPF3B, LIMCH1, GADD45A, CXCL14, PFKFB3, COL15A1, AMDHD2, IGF1R, IGF2BP3, PAX5, ACVR1B, TCF4, DSP, BHLHE41, U2SURP, GOLGA8A, ADD3, CALD1, EIF5B, CCN1, TPP2, FGFR3, SETBP1, POSTN,
KRT14, PLXNA1, PLCB1, IGFBP6, ESF1, SLC7A5, HIP1R, PLCB4, ITGA6, CRISP3, CHKA, ASPH, KRT19, SLC38A1, PIP, FBLN1, PDE10A, S100A2, TCERG1, ATP6V1C1, EHD3, COMP, IGFBP4, CFD, MAPK6,
PSD3, ANKRD12, CRIP1, COL16A1, AEBP1, RIN2, RNF128, CYBA, WASF1, ADM, SLC20A1, PLOD2, NNMT, KRT17, RRAGC, PPFIA1, BICD2, ADAMTS1, PAPSS1, SGK1, STC1, DDX3X, TP63, PERP, AREG,
SBF1, SEMA6A, CDV3, LOX, KRT16, RSRC2, SCGB2A2, IFNGR1, ANXA3, ASAH1, DDAH1, PEG10, ATP1B3, CCNG2, CRYAB, JAK1, DNMT3A, COL6A2, PCOLCE2, NOTCH1, PLAAT3, STC2, TSPAN1, DST, DNAJC6,
FADS3, HNRNPA1, KCNJ16, TPD52, LRRFIP1, ANKRD11, PCDH9, AKR1C3, PDE4DIP, SERPINB5, NBPF10, DOCK9, TACSTD2, HSPA1A, TNFAIP6, BICC1, DNAJA1, EMP1, CD79A
